Oleic acid_LOX-IMVI
Homo sapiens, Harmonizome dataset Tahoe Therapeutics Tahoe 100M Perturbation Atlas

Oleic acid perturbation in LOX-IMVI cell line (Tahoe Therapeutics)

Set type: drug perturbation
Association: gene-drug perturbation associations by differential expression of gene following drug perturbation
Measurement: gene expression by RNA-seq

Increased expression (100):
- EEF2 (eukaryotic translation elongation factor 2)
- EXT1 (exostosin glycosyltransferase 1)
- HSP90AB1 (heat shock protein 90 alpha family class B member 1)
- AHNAK (AHNAK nucleoprotein)
- NEDD4L (NEDD4 like E3 ubiquitin protein ligase)
- TEAD1 (TEA domain transcription factor 1)
- EEF1A1 (eukaryotic translation elongation factor 1 alpha 1)
- TRIO (trio Rho guanine nucleotide exchange factor)
- MYH9 (myosin heavy chain 9)
- LOC112694756 (uncharaterized LOC112694756)
- NPM1 (nucleophosmin 1)
- SAMD4A (sterile alpha motif domain containing 4A)
- PLEC (plectin)
- FLNA (filamin A)
- RUNX1 (RUNX family transcription factor 1)
- KDM3A (lysine demethylase 3A)
- HIVEP2 (HIVEP zinc finger 2)
- EFNA5 (ephrin A5)
- DST (dystonin)
- DTNA (dystrobrevin alpha)
- CRIM1 (cysteine rich transmembrane BMP regulator 1)
- P4HA1 (prolyl 4-hydroxylase subunit alpha 1)
- MARCHF4 (membrane associated ring-CH-type finger 4)
- ASPH (aspartate beta-hydroxylase)
- SLC2A3 (solute carrier family 2 member 3)
- PFKFB3 (6-phosphofructo-2-kinase/fructose-2,6-biphosphatase 3)
- APP (amyloid beta precursor protein)
- HSPA8 (heat shock protein family A (Hsp70) member 8)
- UBR5 (ubiquitin protein ligase E3 component n-recognin 5)
- MCTP1 (multiple C2 and transmembrane domain containing 1)
- PRKCE (protein kinase C epsilon)
- PPP1R15A (protein phosphatase 1 regulatory subunit 15A)
- PLOD2 (procollagen-lysine,2-oxoglutarate 5-dioxygenase 2)
- CALD1 (caldesmon 1)
- ASAP1 (ArfGAP with SH3 domain, ankyrin repeat and PH domain 1)
- DYNC1H1 (dynein cytoplasmic 1 heavy chain 1)
- MYO10 (myosin X)
- HOOK2 (hook microtubule tethering protein 2)
- EPB41L2 (erythrocyte membrane protein band 4.1 like 2)
- CFAP251 (cilia and flagella associated protein 251)
- ANO6 (anoctamin 6)
- MGAT5 (alpha-1,6-mannosylglycoprotein 6-beta-N-acetylglucosaminyltransferase)
- HSP90B1 (heat shock protein 90 beta family member 1)
- GPHN (gephyrin)
- YAP1 (Yes1 associated transcriptional regulator)
- OGT (O-linked N-acetylglucosamine (GlcNAc) transferase)
- TLE4 (TLE family member 4, transcriptional corepressor)
- INTS6 (integrator complex subunit 6)
- CTNNA1 (catenin alpha 1)
- EIF4B (eukaryotic translation initiation factor 4B)
- EIF4A2 (eukaryotic translation initiation factor 4A2)
- USP34 (ubiquitin specific peptidase 34)
- PRKDC (protein kinase, DNA-activated, catalytic subunit)
- NCKAP1 (NCK associated protein 1)
- NUP58 (nucleoporin 58)
- PPP6R3 (protein phosphatase 6 regulatory subunit 3)
- DDAH1 (dimethylarginine dimethylaminohydrolase 1)
- YWHAZ (tyrosine 3-monooxygenase/tryptophan 5-monooxygenase activation protein zeta)
- EIF4G2 (eukaryotic translation initiation factor 4 gamma 2)
- GLS2 (glutaminase 2)
- EGLN1 (egl-9 family hypoxia inducible factor 1)
- TAF15 (TATA-box binding protein associated factor 15)
- EIF4G3 (eukaryotic translation initiation factor 4 gamma 3)
- CORO1C (coronin 1C)
- EIF3A (eukaryotic translation initiation factor 3 subunit A)
- OSBPL8 (oxysterol binding protein like 8)
- KMT2C (lysine methyltransferase 2C)
- ZSWIM6 (zinc finger SWIM-type containing 6)
- APLP2 (amyloid beta precursor like protein 2)
- WNK1 (WNK lysine deficient protein kinase 1)
- PEAK1 (pseudopodium enriched atypical kinase 1)
- LIMA1 (LIM domain and actin binding 1)
- ZFAND3 (zinc finger AN1-type containing 3)
- MACF1 (microtubule actin crosslinking factor 1)
- STC1 (stanniocalcin 1)
- NFAT5 (nuclear factor of activated T cells 5)
- LPP (LIM domain containing preferred translocation partner in lipoma)
- KTN1 (kinectin 1)
- SPAG9 (sperm associated antigen 9)
- TPM3 (tropomyosin 3)
- ABL2 (ABL proto-oncogene 2, non-receptor tyrosine kinase)
- PAPOLA (poly(A) polymerase alpha)
- CD44 (CD44 molecule (IN blood group))
- TRIP12 (thyroid hormone receptor interactor 12)
- BIRC6 (baculoviral IAP repeat containing 6)
- SPTAN1 (spectrin alpha, non-erythrocytic 1)
- JMJD1C (jumonji domain containing 1C)
- BRD2 (bromodomain containing 2)
- RPS18 (ribosomal protein S18)
- TLN1 (talin 1)
- EPG5 (ectopic P-granules 5 autophagy tethering factor)
- ZNF638 (zinc finger protein 638)
- ZNF292 (zinc finger protein 292)
- TAC4 (tachykinin precursor 4)
- ETS1 (ETS proto-oncogene 1, transcription factor)
- KDM2A (lysine demethylase 2A)
- TXNRD1 (thioredoxin reductase 1)
- AGO2 (argonaute RISC catalytic component 2)
- MED13L (mediator complex subunit 13L)
- SIPA1L1 (signal induced proliferation associated 1 like 1)

Decreased expression (100):
- VIM (vimentin)
- TMSB10 (thymosin beta 10)
- PTMA (prothymosin alpha)
- TPT1 (tumor protein, translationally-controlled 1)
- AKAP12 (A-kinase anchoring protein 12)
- RPS6 (ribosomal protein S6)
- RPL35A (ribosomal protein L35a)
- MT2A (metallothionein 2A)
- SLC8A1 (solute carrier family 8 member A1)
- MMP12 (matrix metallopeptidase 12)
- RPL23 (ribosomal protein L23)
- EGR1 (early growth response 1)
- CALM1 (calmodulin 1)
- RPS19 (ribosomal protein S19)
- RPS3 (ribosomal protein S3)
- RPL37A (ribosomal protein L37a)
- GPC6 (glypican 6)
- CDH13 (cadherin 13)
- RPLP2 (ribosomal protein lateral stalk subunit P2)
- RPS8 (ribosomal protein S8)
- LSAMP (limbic system associated membrane protein)
- PHACTR1 (phosphatase and actin regulator 1)
- KCNMA1 (potassium calcium-activated channel subfamily M alpha 1)
- RPS13 (ribosomal protein S13)
- RPS25 (ribosomal protein S25)
- HMGA1 (high mobility group AT-hook 1)
- RPS21 (ribosomal protein S21)
- RPL26 (ribosomal protein L26)
- IFI16 (interferon gamma inducible protein 16)
- RPS24 (ribosomal protein S24)
- RPL31 (ribosomal protein L31)
- TNNC1 (troponin C1, slow skeletal and cardiac type)
- RPLP1 (ribosomal protein lateral stalk subunit P1)
- UQCRB (ubiquinol-cytochrome c reductase binding protein)
- MARCKS (myristoylated alanine rich protein kinase C substrate)
- KIAA1217 (KIAA1217)
- NALF1 (NALCN channel auxiliary factor 1)
- PFN1 (profilin 1)
- HAS2 (hyaluronan synthase 2)
- C2CD2 (C2 calcium dependent domain containing 2)
- RPL9 (ribosomal protein L9)
- FN1 (fibronectin 1)
- NUCKS1 (nuclear casein kinase and cyclin dependent kinase substrate 1)
- RPS12 (ribosomal protein S12)
- RPL36A (ribosomal protein L36a)
- RPLP0 (ribosomal protein lateral stalk subunit P0)
- CSTB (cystatin B)
- TPM4 (tropomyosin 4)
- RPL19 (ribosomal protein L19)
- RPL5 (ribosomal protein L5)
- RPS27A (ribosomal protein S27a)
- RPS29 (ribosomal protein S29)
- RPL34 (ribosomal protein L34)
- RPL38 (ribosomal protein L38)
- RPS23 (ribosomal protein S23)
- RPS16 (ribosomal protein S16)
- RBMS1 (RNA binding motif single stranded interacting protein 1)
- KCNQ5 (potassium voltage-gated channel subfamily Q member 5)
- PTCHD4 (patched domain containing 4)
- RPL8 (ribosomal protein L8)
- ZFP36L1 (ZFP36 like 1 zinc finger CCCH-type)
- RTN4 (reticulon 4)
- RPL30 (ribosomal protein L30)
- RPL36 (ribosomal protein L36)
- RPL37 (ribosomal protein L37)
- SRGAP1 (SLIT-ROBO Rho GTPase activating protein 1)
- RPS14 (ribosomal protein S14)
- PLEKHA5 (pleckstrin homology domain containing A5)
- KIAA1549L (KIAA1549 like)
- RPL28 (ribosomal protein L28)
- ENO2 (enolase 2)
- RPL12 (ribosomal protein L12)
- BTG1 (BTG anti-proliferation factor 1)
- PRSS23 (serine protease 23)
- HMGB1 (high mobility group box 1)
- RIGI (RNA sensor RIG-I)
- APBB2 (amyloid beta precursor protein binding family B member 2)
- PDE4D (phosphodiesterase 4D)
- ALCAM (activated leukocyte cell adhesion molecule)
- RPL7A (ribosomal protein L7a)
- TPI1 (triosephosphate isomerase 1)
- IFIT2 (interferon induced protein with tetratricopeptide repeats 2)
- POTEF (POTE ankyrin domain family member F)
- PMAIP1 (phorbol-12-myristate-13-acetate-induced protein 1)
- PCBP2 (poly(rC) binding protein 2)
- RPL27A (ribosomal protein L27a)
- CAVIN1 (caveolae associated protein 1)
- RPS5 (ribosomal protein S5)
- RPS10 (ribosomal protein S10)
- VDAC1 (voltage dependent anion channel 1)
- SPARC (secreted protein acidic and cysteine rich)
- NAV1 (neuron navigator 1)
- WSB1 (WD repeat and SOCS box containing 1)
- ADAMTS6 (ADAM metallopeptidase with thrombospondin type 1 motif 6)
- RPS27 (ribosomal protein S27)
- RPL27 (ribosomal protein L27)
- ATP5F1B (ATP synthase F1 subunit beta)
- RPS11 (ribosomal protein S11)
- PABPC1 (poly(A) binding protein cytoplasmic 1)
- BNC2 (basonuclin zinc finger protein 2)
